CPC004 HCC515 6H-prednisolone-10.0
Homo sapiens, Enrichr library LINCS L1000 Chem Pert

Set type: genes differentially expressed after treatment with a drug or compound
Resource: https://clue.io/

Up-regulated or higher (89):
- GFPT2 (glutamine--fructose-6-phosphate transaminase 2)
- TRPM3 (transient receptor potential cation channel subfamily M member 3)
- BTBD2 (BTB domain containing 2)
- PDGFA (platelet derived growth factor subunit A)
- IFT81 (intraflagellar transport 81)
- APOBEC3A (apolipoprotein B mRNA editing enzyme catalytic subunit 3A)
- AURKA (aurora kinase A)
- TIPARP (TCDD inducible poly(ADP-ribose) polymerase)
- ASCL1 (achaete-scute family bHLH transcription factor 1)
- LRPAP1 (LDL receptor related protein associated protein 1)
- DNAJA2 (DnaJ heat shock protein family (Hsp40) member A2)
- FAH (fumarylacetoacetate hydrolase)
- TIMM9 (translocase of inner mitochondrial membrane 9)
- GJB3 (gap junction protein beta 3)
- ZNHIT3 (zinc finger HIT-type containing 3)
- ZWINT (ZW10 interacting kinetochore protein)
- SMNDC1 (survival motor neuron domain containing 1)
- DSC2 (desmocollin 2)
- NPHP4 (nephrocystin 4)
- H2BC8 (H2B clustered histone 8)
- CLSTN3 (calsyntenin 3)
- CYTH1 (cytohesin 1)
- IKZF1 (IKAROS family zinc finger 1)
- ARID5B (AT-rich interaction domain 5B)
- NR2E3 (nuclear receptor subfamily 2 group E member 3)
- ETF1 (eukaryotic translation termination factor 1)
- CXCR5 (C-X-C motif chemokine receptor 5)
- ABCA1 (ATP binding cassette subfamily A member 1)
- SHTN1 (shootin 1)
- GLO1 (glyoxalase I)
- CBLL1 (Cbl proto-oncogene like 1)
- ADGRG1 (adhesion G protein-coupled receptor G1)
- ST8SIA2 (ST8 alpha-N-acetyl-neuraminide alpha-2,8-sialyltransferase 2)
- ADCY9 (adenylate cyclase 9)
- FSD1 (fibronectin type III and SPRY domain containing 1)
- APOBEC3B (apolipoprotein B mRNA editing enzyme catalytic subunit 3B)
- CDC40 (cell division cycle 40)
- ICAM2 (intercellular adhesion molecule 2)
- TRIM13 (tripartite motif containing 13)
- CACNG5 (calcium voltage-gated channel auxiliary subunit gamma 5)
- LGI1 (leucine rich glioma inactivated 1)
- ADH5 (alcohol dehydrogenase 5 (class III), chi polypeptide)
- IFRD2 (interferon related developmental regulator 2)
- FBLN2 (fibulin 2)
- FRZB (frizzled related protein)
- HS3ST3A1 (heparan sulfate-glucosamine 3-sulfotransferase 3A1)
- FRMPD1 (FERM and PDZ domain containing 1)
- ERG (ETS transcription factor ERG)
- CCDC59 (coiled-coil domain containing 59)
- C11orf71 (chromosome 11 open reading frame 71)
- CD4 (CD4 molecule)
- ADRA2B (adrenoceptor alpha 2B)
- CYP1A2 (cytochrome P450 family 1 subfamily A member 2)
- HBB (hemoglobin subunit beta)
- EPS15 (epidermal growth factor receptor pathway substrate 15)
- PDIA5 (protein disulfide isomerase family A member 5)
- PVR (PVR cell adhesion molecule)
- TMEM231 (transmembrane protein 231)
- RASA1 (RAS p21 protein activator 1)
- ZNF10 (zinc finger protein 10)
- ADRA2A (adrenoceptor alpha 2A)
- COPZ2 (coat protein complex I subunit zeta 2)
- COPS7B (COP9 signalosome subunit 7B)
- KLF3-AS1 (KLF3 antisense RNA 1)
- C2orf68 (chromosome 2 open reading frame 68)
- WIPF2 (WAS/WASL interacting protein family member 2)
- ZNHIT6 (zinc finger HIT-type containing 6)
- COPS2 (COP9 signalosome subunit 2)
- BCL6 (BCL6 transcription repressor)
- BTF3P11 (basic transcription factor 3 pseudogene 11)
- ANXA7 (annexin A7)
- IGHM (immunoglobulin heavy constant mu)
- CR2 (complement C3d receptor 2)
- RAP1GAP (RAP1 GTPase activating protein)
- ZNF787 (zinc finger protein 787)
- EDA (ectodysplasin A)
- NFIB (nuclear factor I B)
- MAP7D1 (MAP7 domain containing 1)
- PRCP (prolylcarboxypeptidase)
- LAP3 (leucine aminopeptidase 3)
- PCM1 (pericentriolar material 1)
- GCLC (glutamate-cysteine ligase catalytic subunit)
- CAD (carbamoyl-phosphate synthetase 2, aspartate transcarbamylase, and dihydroorotase)
- ALG8 (ALG8 alpha-1,3-glucosyltransferase)
- ARFIP1 (ARF interacting protein 1)
- OPA1 (OPA1 mitochondrial dynamin like GTPase)
- KANSL1L (KAT8 regulatory NSL complex subunit 1 like)
- ZNF362 (zinc finger protein 362)
- CACNG4 (calcium voltage-gated channel auxiliary subunit gamma 4)

Down-regulated or lower (74):
FAM153A RAC2 BBS7 CTTN CIB2 GNA15 DDR2 WDR26 FOLH1 CXCR1 AKR1B1 TFDP1 CPS1 DSCR4 ATP2C1 BBS4 HDLBP COL5A3 DMP1 FAM149B1 ATXN7L1 DNAH17 HFE NR1H2 ADGRA2
APEH ATP6V1C1 DNAH6 SZRD1 CDX1 DVL2 ACSBG1 CNTLN CACNB1 CXCL9 DPF2 PRB1 MELK DPY19L2P2 KNOP1 DNASE1L1 C6orf62 CXCL13 DCAF8 AGPAT1 HSD17B12 GCAT SYK CGREF1 ATG12
ADK BCAR3 CDADC1 ATPAF2 C1orf54 SPAG7 B3GALT1 EHD3 CCDC22 ATAD2 APOC1 CREM FZD1 FDFT1 GAS2 ARHGAP25 ABCA5 CD6 H2AC11 KIF14 CARMIL1 CLDN7 SLC37A4 TFAP2A
